# TRMT2A

Organism: Homo sapiens
Source: CM4AI KOLF21J CRISPRi Gene Perturbation Atlas, Harmonizome

Up-regulated genes (290):
AAMDC, ABCA7, ABL2, ABT1, ACRBP, ACSL5, ACSM1, ACTL6A, ADAM8, ADORA1, AIP, AKNAD1, ALDH3B1, ANGPTL5, APOF, APOL3, ARHGAP36, ARL13A, ASAH2, ASB15, ASCL5, AXIN2, B3GALT2, BAHCC1, BDH1,
BSPH1, C11orf52, C1orf105, C2CD4B, C9orf43, CA1, CAPS, CATSPERZ, CBLN3, CBR1, CCDC166, CCDC177, CCDC178, CCDC83, CCDC91, CCL25, CCR3, CD300LF, CD82, CD86, CD96, CDC25B, CDH17, CFAP206, CFAP299,
CHGB, CHRD, CHTF8, CLEC4C, CLIC2, CMKLR1, CMSS1, CMTM3, CNTF, COL15A1, COL16A1, CRB1, CRYL1, CSF2RA, CTSF, CTXND2, CYB5B, DCAF12L1, DGCR6L, DHX58, DKK1, DMP1, DNAH8, DNAI1, DNASE2B,
DSG3, EDN1, EIF4E1B, ENTHD1, EPCIP, ETV2, ETV3L, EXD1, FAM163A, FAM9B, FANCI, FASTKD3, FPR1, GANAB, GH2, GID4, GNGT1, GOLGA6L7, GOLGA7B, GOLGA8K, GPATCH2, GPR146, GRAMD2B, GRIN3B, GTF2E2,
H2BC1, HEMK2, HLX, HPGD, HSD11B1L, IL5RA, IMPG2, INSIG2, INTS12, IPMK, IRX4, ISL2, ITGAM, ITGBL1, KHDC1L, KIF11, KIF19, KIF20A, KIF25, KITLG, KLF2, KLHDC4, KLHL33, KLHL35, KLRG1,
KMT5B, KNG1, KRT40, KRTAP8-1, LAIR1, LAPTM5, LDHAL6B, LEKR1, LGALS9, LIPC, LKAAEAR1, LMX1B, LOC124904411, LRFN2, LRIT1, LRRC10B, LRRC3C, LRRCC1, LRRTM2, LYNX1, LYVE1, MAGI1, MAGT1, MASP1, MCUR1,
MEP1B, MGAT5, MIA, MLANA, MORF4L2, MPPED2, MRPL38, MSGN1, MSX1, MT4, MUC2, MYMK, MYO5A, MZB1, NAT16, NLRP6, NMUR2, NNMT, NNT, NR5A1, NRIP2, NT5C1A, NUPR1, NUTM2G, OR10A6,
OR2A5, OR52P1, P2RX1, PAGE4, PASD1, PCDH1, PCDHAC2, PCDHGA7, PCDHGB3, PKD1L1, PLIN4, PNLIPRP3, PORCN, PRAM1, PRB2, PRG4, PRH2, PRKCA, PRODH, PRSS36, PRSS53, PRTN3, PTGS1, PTRHD1, RAB33B,
RAB7B, RAC2, RELCH, RFPL3, RGS8, RP1, RXFP2, SAMD11, SAMD15, SAMD7, SCAI, SCRT2, SCTR, SDCCAG8, SEPTIN2, SERPINA11, SERPINB8, SGCZ, SHOX, SIX1, SLC10A5, SLC32A1, SLC39A12, SLC5A12, SLC8B1,
SNX16, SOX1, SPACA9, SPATA31H1, SPDYE17, SPEM1, SRD5A2, SRP9, SSBP1, SST, ST18, STIM2, STOML3, SULT1A3, SVEP1, SYNDIG1L, SYT2, SYT5, TAB1, TAF7L, TAPBP, TARM1, TAS1R1, TBPL2, TBX22,
TCAP, TECTB, TENT5C, TEX46, TFAP2E, THPO, TIPE1, TLR10, TLR4, TMEM82, TMOD4, TNFRSF4, TNNI1, TOX, TSGA13, TSPAN8, TUBA3D, UBQLNL, UPK1B, VASH1, VIT, VKORC1L1, WBP2, WDFY4, WFDC1,
WNK4, WNT9B, YIPF7, ZAR1L, ZBTB42, ZCWPW1, ZNF132, ZNF268, ZNF397, ZNF503, ZNF593OS, ZNF614, ZNF701, ZNF705A, ZNF831
